Organism: Homo sapiens
Source: ChEA3 benchmark signatures
Content: genes that go up after a single transcription factor is knocked out, knocked down or overexpressed (GEO study)

Genes (248):
TNFAIP3, AHNAK2, RPL13, ALCAM, PSMD2, RABGGTB, MAPK6, CDKN1A, DDIT3, TNIP1, SLCO4A1, HILPDA, VAPA, SLC20A1, EIF1, BZW1, ASNS, ENO2, TNPO1, RPS20, BTG1, ZFP36L2, MIR21, TXNRD1, RPLP1,
MTHFD2, MT1E, NOP53, ISG15, ZBED5, MT1F, ITGA5, PHGDH, STC2, PFN2, ZNF207, UBC, CD59, PTGDS, ANGPTL4, DDX5, COL9A3, CEBPB, LAMTOR5, ALDOA, KLHL21, VDAC2, RPL23A, BASP1, MT1G,
OXSR1, ZFAND5, BRIX1, PPP2R2A, SETD5, SARS1, MCM2, RPL26, CIB1, RND3, GAPDH, S100P, RBCK1, PNRC1, ODC1, S100A4, DDIT4, NBPF14, MT1X, SLC67A1, RPS15A, TXNL1, PTGS2, GADD45A, DUSP12,
TPBG, NBPF15, CXCL8, LDHA, FSTL1, NBPF10, BIRC2, FAM162A, DENND5A, GBE1, RPL29, SOWAHC, RPL39, ANXA2P2, GOLGA8A, UPP1, SERPINE2, UGP2, GTPBP2, NGRN, CTSL, BIRC7, RPS27L, SLC38A2, SEC61G,
IGFBP1, SFN, SLC2A1, HK1, FTH1, TIPARP, S100A10, EEF1A1P9, NAMPT, RPS24, ANXA8, RPL37, PPP1R15A, SINHCAF, GDF15, RIOK3, ZNF160, CLIC1, PRR13, EMD, IER2, MT1HL1, RRAGA, PSMD14, S100A6,
KRT10, ANXA2, GCLM, ZBTB35, LGALS3, TUBA4A, IER3, RPL37A, HIF1A, DAP3, NFKBIA, IMP3, RPS18, NACA4P, NFIL3, KDM3A, TAF1D, SERPINE1, BHLHE40, MID1IP1, SQSTM1, PGK1, HAUS2, CXCR4, TMSB10,
RRAGC, FTH1P5, TENT4A, BNIP3, RBM15, RPS15, AKR1C2, DUSP5, COL7A1, PDE2A, DUSP1, HUWE1, IL6, P4HA2, CARS1, DNTTIP2, RPS23, RAC1, YARS1, DYNLRB1, COL5A1, TDP2, FNDC3B, RPS16, TPT1,
HK2, RPL12, WDR45B, TSC22D1, PPIA, NACA, GARS1, TRIB3, XPOT, KCNK1, RPL21, FOLR1, ATF4, VPS26A, P4HA1, GPRC5A, KCMF1, SAT1, S100A2, MUS81, NDRG1, MT1H, SLC30A1, EFNA1, MAP2K1,
PTTG1IP, RSRC2, MXI1, EEF1A1, CAPRIN2, MYC, MCL1, UBE2E1, ICE1, RPL7A, RPS17, SRP19, ATP6V0E1, ADM, ARPC5L, MT2A, CDKN1C, NOTCH2NLA, CNBP, CALM2, SDCBP, FOSL1, TOR4A, KHDC4, PCBP1,
IRAK1, HAX1, PTP4A2, PDCD10, TCEAL9, PLIN2, IL24, TNIP2, TUBB6, POMP, FNBP4, RPL19, RAB13, LGALS1, RTN4, UBE2Z, SLC38A1, TXNIP, LYPD3, SLC39A14, RPS27, VEGFA, STC1

Experiment: SOX4 KD HUMAN GSE4225 CREEDSID GENE 64 UP
